# CPD002 MCF7 6H-methoxamine hydrochloride-10.0

Organism: Homo sapiens
Source: Enrichr library LINCS L1000 Chem Pert
Set type: genes differentially expressed after treatment with a drug or compound
Resource: https://clue.io/

Up-regulated or higher (29):
- ABCA5 (ATP binding cassette subfamily A member 5)
- ABCA6 (ATP binding cassette subfamily A member 6)
- ADAMTS8 (ADAM metallopeptidase with thrombospondin type 1 motif 8)
- ANKRD26 (ankyrin repeat domain 26)
- APOA1 (apolipoprotein A1)
- APOC4 (apolipoprotein C4)
- ASGR2 (asialoglycoprotein receptor 2)
- BBIP1 (BBSome interacting protein 1)
- BTBD3 (BTB domain containing 3)
- C1QA (complement C1q A chain)
- C1QB (complement C1q B chain)
- CALM1 (calmodulin 1)
- CCDC81 (coiled-coil domain containing 81)
- CCND3 (cyclin D3)
- CDK5 (cyclin dependent kinase 5)
- CDK5R1 (cyclin dependent kinase 5 regulatory subunit 1)
- CDT1 (chromatin licensing and DNA replication factor 1)
- CHD8 (chromodomain helicase DNA binding protein 8)
- CLOCK (clock circadian regulator)
- COPS7A (COP9 signalosome subunit 7A)
- EPB41L1 (erythrocyte membrane protein band 4.1 like 1)
- ERG28 (ergosterol biosynthesis 28 homolog)
- FSTL3 (follistatin like 3)
- GATA3 (GATA binding protein 3)
- HMOX1 (heme oxygenase 1)
- IL16 (interleukin 16)
- MBOAT7 (membrane bound acylglycerophosphatidylinositol O-acyltransferase MBOAT7)
- TM4SF4 (transmembrane 4 L six family member 4)
- YRDC (yrdC N6-threonylcarbamoyltransferase domain containing)

Down-regulated or lower (51):
- ACAA2 (acetyl-CoA acyltransferase 2)
- AGK (acylglycerol kinase)
- ANK1 (ankyrin 1)
- AOX1 (aldehyde oxidase 1)
- API5 (apoptosis inhibitor 5)
- ARHGAP33 (Rho GTPase activating protein 33)
- ARHGAP35 (Rho GTPase activating protein 35)
- ARID3B (AT-rich interaction domain 3B)
- ARL3 (ARF like GTPase 3)
- ARMC9 (armadillo repeat containing 9)
- ARTN (artemin)
- ATP6V1C1 (ATPase H+ transporting V1 subunit C1)
- ATP9A (ATPase phospholipid transporting 9A)
- B3GNT1
- CD6 (CD6 molecule)
- CGREF1 (cell growth regulator with EF-hand domain 1)
- CHIC2 (cysteine rich hydrophobic domain 2)
- CHRNG (cholinergic receptor nicotinic gamma subunit)
- COMMD4 (COMM domain containing 4)
- CS (citrate synthase)
- DENR (density regulated re-initiation and release factor)
- DLG3 (discs large MAGUK scaffold protein 3)
- DTNB (dystrobrevin beta)
- EN1 (engrailed homeobox 1)
- ERG (ETS transcription factor ERG)
- ERN1 (endoplasmic reticulum to nucleus signaling 1)
- FBXO38 (F-box protein 38)
- FKBP4 (FKBP prolyl isomerase 4)
- FMO2 (flavin containing dimethylaniline monoxygenase 2)
- FUT6 (fucosyltransferase 6)
- GPATCH8 (G-patch domain containing 8)
- HNRNPDL (heterogeneous nuclear ribonucleoprotein D like)
- HNRNPH2 (heterogeneous nuclear ribonucleoprotein H2)
- HSPA13 (heat shock protein family A (Hsp70) member 13)
- IFNGR1 (interferon gamma receptor 1)
- IGF2BP2 (insulin like growth factor 2 mRNA binding protein 2)
- IL1R1 (interleukin 1 receptor type 1)
- KCNK7 (potassium two pore domain channel subfamily K member 7)
- NEU2 (neuraminidase 2)
- NRSN2 (neurensin 2)
- NRTN (neurturin)
- PIK3R3 (phosphoinositide-3-kinase regulatory subunit 3)
- PODNL1 (podocan like 1)
- RHOV (ras homolog family member V)
- SPICE1 (spindle and centriole associated protein 1)
- TTC23 (tetratricopeptide repeat domain 23)
- ZNF787 (zinc finger protein 787)
- ZSCAN12 (zinc finger and SCAN domain containing 12)
- ZSCAN16 (zinc finger and SCAN domain containing 16)
- ZYX (zyxin)
- ZZEF1 (zinc finger ZZ-type and EF-hand domain containing 1)
